Organism: Homo sapiens
Source: Harmonizome dataset Carcinogenome Chemical Perturbation Carcinogenicity Signatures
Set type: small molecule perturbation
Association: gene-small molecule perturbation associations by differential expression of gene following small molecule perturbation
Measurement: gene expression by L1000 assay

Increased expression (30):
- TIAM1 (TIAM Rac1 associated GEF 1)
- ADRB2 (adrenoceptor beta 2)
- E2F2 (E2F transcription factor 2)
- ADGRE5 (adhesion G protein-coupled receptor E5)
- ST3GAL5 (ST3 beta-galactoside alpha-2,3-sialyltransferase 5)
- VGLL4 (vestigial like family member 4)
- LYN (LYN proto-oncogene, Src family tyrosine kinase)
- INPP4B (inositol polyphosphate-4-phosphatase type II B)
- HOXA10 (homeobox A10)
- MLLT11 (MLLT11 transcription factor 7 cofactor)
- GPER1 (G protein-coupled estrogen receptor 1)
- MYLK (myosin light chain kinase)
- RPL39L (ribosomal protein L39 like)
- ABCC5 (ATP binding cassette subfamily C member 5)
- CHMP6 (charged multivesicular body protein 6)
- CIAO3 (cytosolic iron-sulfur assembly component 3)
- UBQLN2 (ubiquilin 2)
- PRR15L (proline rich 15 like)
- P4HTM (prolyl 4-hydroxylase, transmembrane)
- DDX42 (DEAD-box helicase 42)
- PLSCR1 (phospholipid scramblase 1)
- PRKCH (protein kinase C eta)
- PPP2R5E (protein phosphatase 2 regulatory subunit B'epsilon)
- TFB2M (transcription factor B2, mitochondrial)
- IKBKE (inhibitor of nuclear factor kappa B kinase subunit epsilon)
- DRAP1 (DR1 associated protein 1)
- HAPLN1 (hyaluronan and proteoglycan link protein 1)
- LOC122526780 (uncharacterized LOC122526780)
- CNPY3 (canopy FGF signaling regulator 3)
- DEK (DEK proto-oncogene)

Decreased expression (21):
LDHD, TRIB3, DNM1L, MAP7, ST6GALNAC2, OXA1L, DNAJA3, FHL2, CASP7, CCDC86, LRPAP1, EGF, FGFR4, MAPK13, CCNB2, HSD17B11, PRPF4, NVL, REEP5, MED23, DERA

Set: CRCGN012_HEPG2_24H:K22
3,8-dimethyl-3h-imidazo[4,5-f]quinoxalin-2-ylamine 2.46 um perturbation at 24 h in HEPG2 (Carcinogenome)
